# AD-16-HL96_10uM (part 2 of 2)

Organism: Homo sapiens
Source: Harmonizome dataset NIBR DRUG-seq U2OS MoA Box Gene Expression Profiles
Set type: drug perturbation
Association: gene-drug perturbation associations by differential expression of gene following drug perturbation
Measurement: gene expression by RNA-seq

Dose=10uM, Nannocystin A, Elongation factor 1 alpha 1 inhibitor targeting EEF1A1 (Novartis, 132087316)

Increased expression, continued:
ZNF280A AGO3 RCL1 TRIM26 WHR1 ACTG2 PFKP ZMYM6 EMC2 ETAA1 RNF14 RAD18 DCAF6 GGN RBM7 SENP1 SYNE4 TBCK ASPSCR1 TMEM209 NBPF26 ITGAV DGKZ SLC25A44 CT45A5
ANGEL1 ABHD16A PRKRA USP49 GFPT2 SCAF11 GTF2IRD2B THRAP3 CUL5 BTBD19 ADRB2 DNAJB11 MSRB2 MFSD12 FLVCR1 C3orf38 WDSUB1 WNK4 TYW1B RO60 MRPL1 PPP2R2D TRMT6 NQO2 AHI1
OXCT1 GBE1 DIS3 KANSL2 SYMPK CBX6 TMEM101 KDM3B EPG5 ARPC4-TTLL3 ARMCX5 CHRFAM7A MPDU1 RAMAC PHF5A CSGALNACT2 DRP2 SLC43A3 WDR5B NRAS ACY1 ILRUN PLAGL2 RAPGEF3 CRTC2
TMEM222 MAPKBP1 PDE6G BEST3 MOK TAFA5 MRPS18C STK35 SH2D3C ASB1 MYLIP HDX FGFRL1 ELOVL7 MEX3D ORC6 LACTB2 TPM4

Decreased expression (2222):
EIF4EBP1, TUBB, CISD3, DTYMK, RPL18, RPL27A, RPL8, CRYAB, RPS18, TUBA1B, RPS3, CENPX, RPS16, PCLAF, RPLP0, CENPM, TUBG1, METTL26, TMSB4X, SIVA1, NDUFAF8, NME1-NME2, TRAPPC1, GPX1, PTMA,
MRPL13, UQCC3, OAZ1, RPL23, RRM2, DNPH1, KRT81, RPS20, PMEPA1, CLPTM1L, RPL35, TBCB, PGP, VKORC1, RPS11, VOPP1, RPS15, PDLIM1, RPL18A, CPA4, SCD, NTHL1, SDF2L1, LSM10, RPL36,
NEDD8, BCL7C, LAGE3, KRT75, TMEM160, PDXK, RPS10, ZNF90, RPL34, RPL28, RBP1, URGCP-MRPS24, COX5B, RPS4X, RPS8, PSMB5, RPS7, RPL32, LAYN, TEDC2, DHCR7, ARPC1A, NDN, SNRNP25, NME4,
SLC25A37, MIMS2, REXO2, PTRHD1, TMEM109, MICOS13, RPS19, RPL31, HSPA8, MRPL57, ANXA6, NNMT, ID1, UBL4A, RPL13A, MTHFD2, EEF1A1, TMEM219, ATOX1, PRDX1, NENF, NDUFB7, THY1, MRPL14, STEAP3,
TIMCC, TPM1, HSPA1A, MRPS34, MRPL12, AKR7A2, AMIGO2, TUBB6, STOML2, ERG28, LARP6, UQCC2, TFDP1, C1orf122, MPG, HIGD2A, MRPS26, SERPINH1, ARPC1B, C1orf53, RPSA, PHPT1, HNRNPAB, HCFC1R1, SEPHS1,
F2R, AP2S1, PNKD, HSPB1, AK5, FSTL1, FADS2, HSP90AB1, SYNGR1, POMGNT2, SNRPB, PGK1, POP7, TXNL4A, VPS28, MZT2B, POP5, MXD3, CARHSP1, PAFAH1B3, TYMS, RPS27L, TCF19, LOC112694756, CTDSPL,
PACSIN3, ATP5MC1, CLMB, PCBD1, PYCR1, LRRC20, COX6B1, NDUFS6, CD81, ENO1, CSNK1E, AP1S1, RPS14, CCDC167, SNRPN, SDC1, LSM2, CTSL, TNNT1, ZDHHC12, MRPS11, NDUFB2, TRAP1, MYEOV, SUMO2,
PRPF31, POLR3K, HAX1, ZNF32, MRPL34, RBFA, RPL30, NT5DC2, HINT2, GSTM4, CKAP4, COX8A, LSM7, HAPLN1, CST3, ASAH1, GSDMD, COTL1, APRT, CYBC1, SSC4D, ECI2, CALM3, RPS24, LOXL1,
CBX2, SUN3, NEIL2, IMPDH2, UQCR10, TMEM98, COA3, S100A11, MVP, CLEC11A, ATP5F1D, DIPK1B, TOMM5, UCP2, CDCA3, CDCA4, RPL7A, ATP5PF, MAPKAPK2, COX7A2, NIPSNAP1, MICOS10, HINT1, GINS2, MUSK,
NR2F6, COX14, PXMP2, FHOD1, MRPL17, TMED4, TSPO, TWF2, CHCHD1, TXNRD2, RPLP1, ATP5MC3, PARD6G, OBSL1, C19orf53, FXYD6-FXYD2, CKLF, RAB34, CXCL14, GPT2, CCDC80, ANAPC11, MFAP2, TUBA1A, SLC27A5,
GUK1, ARL2, TSTD1, FXYD5, PLCXD1, IMPA2, ARF5, RPL19, STMN1, ZNF749, TPGS2, LGALS3BP, JPH3, UBAC1, AP2M1, NDRG3, LSM4, SLC25A6, DCTPP1, PDIA6, MPRIP, DCBLD2, SAC3D1, RPL7, TMEM97,
PSMG4, TNFRSF1A, NEK6, HRNR, PPM1F, RPL14, MZT2A, TMEM223, RPL41, MID1IP1, ICMT, DDTL, IMPDH1, METRN, RNF187, CAPN2, BOK, LY6E, EI24, PARK7, CNPY4, IFITM3, AIG1, TMEM37, RPLP2,
NSD2, VIM, CTXN1, DPYSL3, PKM, IDH2, KDELR3, MTHFD1, COMMD4, S100A9, PHGDH, RANBP1, CAV1, IRS1, USP5, MARCKSL1, CCT7, RPL37A, RPL15, MANEAL, KRTAP2-3, ERI3, RNASEH2C, JDP2, MPST,
ETHE1, GPX8, ECH1, NME2, FAM20C, NUDT8, HYAL2, RPS29, DDIT4, RNPEP, LAMTOR2, CSK, ALKBH7, MCM6, HMOX2, S100A10, UBE2D4, LHPP, ITPKA, MRPL41, RPS25, RPL12, DAG1, PTPN18, GPC1,
RPL38, ID3, PDZD2, NDUFS2, TSPAN5, LPCAT4, TXN2, A1BG, NDUFB10, NAP1L1, TLE5, RPS17, SERPINB6, BCKDK, RPS21, TAF6, RPS23, HNRNPA1, PDIA4, FKBP1A, ANP32B, SCARA3, STK25, PLAUR, FAAP20,
P3H3, RPL5, MVB12A, OXLD1, P3H4, GNA12, P4HA2, RPS19BP1, RPL39, NF2, TNS3, LAPTM4B, IQSEC2, GRHPR, ARL4C, RPL36A-HNRNPH2, SRMS, GAMT, PIKFYVE, SLC33A2, SSR2, GALK1, MRPL55, RTL8A, RPL23A,
STMP1, JPT1, HSPD1, POLRMT, ANXA11, JTB, NBEAL1, CCND1, CENPV, ISG15, COMMD6, RPL29, FAM89B, SCO2, GAS2L1, CRIP2, ANXA2, GNPTAB, TRIB3, TMED9, SLC29A1, CDT1, CYB5A, BOLA2B, MRPL20,
NPM3, SCRN2, C19orf33, PARP1, ANXA8L1, EDN2, NREP, HSPE1, FEN1, ARPC5, NDUFA7, TGM2, RPL22L1, ANP32A, SSBP4, NME3, RASSF7, TIMM10, IFT22, FKBP9, TSR3, CYTL1, PTGES2, CD320, GNAI2,
VPS72, TUBA1C, NDUFA3, MRPL48, MAP4K2, KDM1A, GTPBP3, SNRPC, HDDC2, PHB2, RUSC1, RTL8C, ATP5MC2, CSDE1, JOSD2, DGCR8, DYNLL2, DNAJC9, WFS1, CMTM7, SH3BGRL3, RPS28, RPS15A, PLPP2, DMAC1,
ANTKMT, ELAVL1, NAXE, TUBB4B, KRT17, PDPN, EIF4E2, C19orf12, RAN, RPL21, RNPS1, RPL17-C18orf32, PAQR4, NAA38, MELK, UCK2, CBX7, CPNE2, PIMREG, CMTM3, BRD3OS, RPUSD1, TAF11, FAM114A1, PDCD5,
C6orf15, SMAD3, ITGAE, MCRIP1, C1orf198, MTLN, TRAF7, CLDN4, NXN, TCEA2, L1CAM, SSNA1, LRPAP1, MCM3, CLPP, IPO4, MESD, THEM6, SLC25A1, B4GAT1, DBI, OST4, ETFB, SLC27A4, FHL2,
C12orf57, JUND, COMMD9, TOP1MT, C1QTNF2, CCM2, B3GAT3, BOP1, SELENOH, GNB1L, MMP2, TXNRD1, RPL11, NCKIPSD, RPS27, TMSB15B, BLOC1S1, SERPING1, FIBCD1, PRAF2, DDX54, CRTAP, LPCAT1, CAMK2G, SMCO4,
DDX41, LMF2, RPL27, THAP11, TUSC1, BRICD5, BABAM2, PTOV1, CCDC3, EHBP1L1, HERC2, QPRT, C11orf68, METRNL, ANAPC16, ROMO1, MYO9B, UBTF, DCTN3, NPDC1, EDARADD, MAP4, MRPL43, RAB26, HSPBP1,
STARD7, NT5C3B, EEF1D, SPPL2A, MARVELD1, DHCR24, GNB1, RPL35A, CUL4A, LINC02762, SRSF9, SDC3, DNAJB1, EIF2S3, BEX3, GPX4, LRIG1, SLC1A4, CAPNS1, FOXP1, TUBA3C, CNPY3, BRK1, PINK1, MMP24,
AHSA1, CDCA5, TUFM, AHNAK2, THOC6, FOXS1, BMP4, BOLA3, TOMM7, PEBP1, TMEM54, RPS26, RABAC1, HMGN3, NEURL1B, TMEM179B, PARP2, TPI1, RPL39L, DGCR6L, GADD45GIP1, UQCR11, KEAP1, AKIP1, THAP4,
TGFB1I1, MAT2A, FLOT1, VEGFB, PRPF19, DPM3, NUP62, PLOD1, SH3D19, ECI1, MSRB1, TRABD, TMEM177, C8orf82, GAPDH, MSMO1, CUEDC2, ZNHIT1, TPT1, SLC2A4RG, SOX12, PGM1, SAMM50, YWHAH, EPHB6,
CLNS1A, BRI3BP, C22orf39, MGST3, BCL2L1, SPATC1L, CYB561D2, RECQL4, LMNB2, CDC6, MAB21L4, MRPS2, MAPK12, CALM2, IGFBP5, GPS1, CBR1, PJA1, PRXL2B, UXT, MCM5, MED22, CCT3, SZRD1, NFIB,
MAP1B, UQCRQ, MTHFD1L, PARVB, ITGA3, VDAC1, SLC52A2, FANCA, HDGFL2, CENPB, CIAO1, EBPL, TACR1, SYDE1, ENC1, CMBL, NPLOC4, GIT1, ANXA10, MMACHC, GPRC5A, UBE2L6, CTNNBIP1, MYL2, SIGMAR1,
GPC4, ERGIC1, NONO, LRRN1, TMEM106C, C1QL1, PEMT, TSEN34, SNX17, CUEDC1, TIMM8B, POLR1A, ZBED11, NDUFA11, GNB2, KCTD14, ADA, DCBLD1, PPP4C, CTPS1, HAUS4, DHRS4, NEFL, KISS1, TGFBI,
B4GALNT4, DEPP1, PRMT2, DYNLRB1, POLR2J, SLC1A5, SLC7A5, RABIF, GLI2, PCYT2, IGFBP6, ASIC1, RPS6, ACTN1, SH3BP4, CHAC1, HACD3, TMEM9, LYPD6, PRELID1, APLP1, IFITM2, TNNT2, COA1, TTL,
NPC2, NES, VDAC3, HDGF, SMARCB1, COX6C, DTD1, SDHAF2, PMPCA, ATP5PO, NUDT15, PSPH, COQ4, POLR2E, TTLL12, GSTK1, NUTF2, GRK6, CSNK1G2, C15orf61, COMT, STX10, CBX1, TRMT2A, TIMP3,
PHLDA3, SPCS3, PTK7, PSRC1, DYSF, PDCD2, MOV10, POC1A, PPP1CA, SYT17, KCTD15, RPL10A, DSN1, PDLIM4, CKLF-CMTM1, EPDR1, TSKU, HDHD5, CHCHD2, CAVIN1, GAS6, HDAC7, MKNK2, KCNJ3, COMMD7,
ANKRD13D, CYREN, VPS26B, EIF3F, OLFML3, NMU, RIMS3, RPN1, PXMP4, CAMK1, MTHFD2L, KXD1, MCM7, FAM120C, CCNQ, DDX17, MICALL1, RGS19, MAF1, SMIM10L1, TLN1, TK1, KNOP1, ADD1, KLK6,
HEBP1, PPP1CC, TAC4, RNF216, MAN1B1, CERCAM, SNRPA, VARS2, RPP21, WNT6, DEXI, RPL6, CCDC9B, RER1, MBOAT7, WNT5B, CERK, NIBAN2, B4GALT7, SYTL3, KANK2, YIF1B, CD9, FADD, CNFN,
LGALS1, CHST12, ZNF599, TIPE1, SMARCD1, CDA, NPRL3, DAAM2, EVL, SEL1L3, PROCR, THAP7, PPDPF, HMGA1, NDUFA2, EIF4EBP2, PCIF1, TPST2, SAMD1, CNN3, SNRPD2, RPS5, GM2A, PSMA7, DLL3,
ARL3, THYN1, COMMD1, ROGDI, MCRS1, SLC48A1, DNLZ, MRPL33, SMAGP, NIPSNAP2, PPIA, TPGS1, VANGL1, ZNF580, SSH1, PKIG, NDUFAF3, LFNG, NCAPH2, SNTA1, RRP7A, PFN2, MRPS16, TTF2, SOX4,
GNAS, MAD2L2, RHOBTB3, PMM1, TCF7L1, HMX2, P4HB, UBE2L3, SPATS2L, SLC22A17, ANAPC15, RTN4R, PRRX2, EIF5AL1, ADORA2B, SCRIB, CDKN2C, CBY1, TBC1D24, GEMIN4, RAB7B, S100A2, HADH, PPM1M, ADAMTS12,
DDB2, RNF144A, SLC25A10, RPS12, RCAN3, HMBS, NPPC, FBXW5, PTRH1, PYCR3, MPZL1, SNU13, SDC2, CALB2, GSTO2, IRAK1, ZC3HAV1, RSAD1, NUBP2, PAPSS1, ZNF71, ACOD1, FES, TMED3, SRXN1,
COMTD1, CFH, FOLR2, PRIM1, AHNAK, MYH10, GLB1, PGRMC2, GSN, COX6A1, MAGED4B, DNPEP, FXN, IGF1R, SPATA33, ANKRD9, RTL10, NIN, SRP14, SLC7A11, PODXL, ZNF511, TACC3, MOGS, MDH2,
CHST10, NCBP2AS2, UBE2C, KIFC1, ST3GAL2, HMCES, TGM1, SSU72, ANKRD39, NUDC, NCF2, KCNC4, SDHAF1, MRPL16, SIPA1, NCS1, CD151, MAGED2, POLR2I, TMEM250, ZCCHC17, TMEM141, ZNF358, SLC6A9, MGAT5,
NSG1, E4F1, ACTG1, SLC29A2, JPT2, SH3RF3, CCNJL, TMEM147, PSMG3, TMSB10, EFHD2, ACKR3, IDH1, GLRX, ABLIM1, DHRS4L2, MAGED1, RABL6, ECHS1, MRPS25, KRT8, KIAA0930, TIMM10B, BEST1, ZNF706,
RTKN, GXYLT2, ZFYVE19, PWWP3A, KIF20A, DUS2, MYCBP, ILF2, DVL1, DYNLL1, NPRL2, C5orf46, FIBP, RUVBL1, HRCT1, TP53I11, MRPL24, MAGEF1, CISD1, CTSH, STUB1, SLPI, SMYD2, CZIB, KCNG1,
LAMA5, LDLRAP1, XAGE1A, TMPO, F12, APMAP, ABHD14B, PLEKHJ1, TWIST2, DUS1L, RMI2, VSIG10, PRDX3, KAT2A, CHCHD6, AP2A1, ARHGEF39, TTYH3, TGFB2, KLHDC3, GTF3C5, SPC25, PDAP1, APOL1, CHST14,
RNF135, FLYWCH2, TRIM7, MIB2, SMAD6, PCBP4, DPYSL2, SNX21, DKC1, B4GALNT1, NELFB, UNC119, TKT, ABHD12, TKFC, NDUFA8, TMEM238, SNX5, SAPCD2, TRADD, RHOF, GNAZ, C1orf216, MRPL23, HNRNPA3,
MRPL52, TTC39C, SEMA7A, RAP2B, SUV39H1, ATP5MG, CTSC, AP4M1, KIAA2013, PCDHGA1, SMIM29, CASP4, FZD2, SH3BGRL, PRR11, ELOVL1, SVBP, SUMF2, FIS1, POLR2F, PDE4A, LMNB1, FKBP4, ALDH1B1, SERBP1,
ZBTB45, VPS4A, TIMP2, SDHAF3, RPS10-NUDT3, AGTRAP, MLLT11, FTSJ1, NUDT2, MIIP, IER3IP1, DTX2, KCTD17, KPNB1, INHBA, ELFN1, SEPTIN9, CRTC3, IGSF9, GGCX, POLR3H, SMIM12, KATNB1, LYRM4, RNASEH1,
LAMTOR5, ZBTB42, TM4SF1, NAB2, CEP250, RCC1, WDR54, STARD8, PRDX5, FANCG, SLC38A10, PCBP2, PCK2, FKBP1C, TRIP13, SOAT2, TMEM53, B3GALT6, SSR4, DAZAP1, CORO2A, CSKMT, FANCF, KLF13, ARPIN-AP3S2,
TBCD, MEA1, CDPF1, CDC34, NRM, TSPAN17, VAMP8, IFI27L1, AEBP1, NFE2L1, PSMB6, SRPX, CDC42, ATP6V0E2, WIPF1, RTL8B, HILPDA, NOL3, MVD, TPTEP2-CSNK1E, ADRM1, S100A4, SNRPG, PPIC, BACE2,
PON2, PFDN1, CA12, PSAT1, FRMD8, FLRT2, TCEAL2, GPNMB, CHID1, TMEM107, LIMCH1, TGFB1, PKMYT1, OSBPL5, POMT1, FUCA2, MKI67, TMEM256, PNPLA6, JMJD8, PSMD2, GNB5, ZNF544, DCPS, METTL9,
RAB43, C9orf78, EPB41L1, ZSCAN2, USF2, ITGB1BP1, SOX9, KCNN4, SLC19A1, GSTO1, CCL3L1, MOB3B, TRIM28, TRIM56, NDUFS5, POLD2, BMP7, STIMATE, C2orf68, LCMT1, TARBP2, DSE, DBNL, PLAT, SEC13,
SLBP, CIB1, TRMT112, FOXO6, OGDHL, MRPL11, URI1, HNRNPD, CLSPN, DPY19L1, GALNT17, RUNX2, SFXN1, BABAM1, ARLN, VASH1, OXA1L, CRADD, KCTD20, SPSB2, TBC1D5, PARVG, PLCB3, MIEF2, MAP3K4,
CARM1, CCNO, COL5A1, RPL3, NHP2, NSDHL, RFTN1, SELENON, RARRES2, EXTL3, ADORA1, SERP1, MTG1, GUCD1, TUSC2, POLA2, APEX2, DHRS13, SLX1B, SRD5A1, SPC24, NAT14, PLXND1, INTS10, XRCC6,
CDC123, NRSN2, RNASE12, SLC66A2, PBK, RPS3A, CCDC74B, CASTOR1, E2F1, ENHO, NME1, POFUT1, PDF, VKORC1L1, SIRPA, GSTZ1, TXNDC5, BMERB1, MYD88, EMB, PET117, PPAN-P2RY11, ATP5F1A, CHMP6, MTFP1,
CAP1, ISOC2, PPP1R26, PPP2R1A, ATL3, PDLIM7, PGAM4, FN3KRP, TSEN54, MGMT, MGAT4B, TCOF1, TMSB15C, FTH1, NUDT14, CDIPT, SSR3, PALM, PIANP, SSRP1, RAI14, C1QTNF12, WWOX, TBC1D1, CSTB,
IL18, AIFM1, DPEP3, SCCPDH, C1orf21, ADAR, NDUFS8, SNUPN, RPP25L, NINJ1, SNAP47, MFSD2B, RAB6B, TECR, CAMK1D, TLCD3A, SDF2, MN1, OGFOD3, RXRA, C1orf174, GNG5, SEPTIN11, BORCS8, SDR39U1,
ING5, TRIM16, TP53I3, MYBL2, GTPBP6, SPRYD4, CROT, MBTPS1, BIRC7, CMC1, OIP5, CRLF1, MRPS18B, AURKB, HMGB1, NRGN, TUB, FDFT1, TENM2, EML3, SRSF5, FBL, PFKL, ALDH3A2, RBMX,
RIPOR2, MRPS21, EME1, RBCK1, CITED2, OCIAD2, SOD1, DCAF16, TP73, GSDME, CDK14, YDJC, SNX7, ABTB1, ZCCHC24, SLC35D2, HR, STN1, KRT33B, ASPHD2, DEGS1, MXD4, FASTKD4, PRKAR2A, ARF3,
ABCF2, ATP5MF, RRP1B, RUNX1, ARHGEF10L, COL4A1, ADGRA3, BEAN1, C16orf95, ZMYND19, HDLBP, TEX264, SKI, COL1A1, EXOC3, AGAP3, NRDC, NCOR2, MYPOP, STAB1, MAP4K4, HAGHL, KHK, FAM50A, ST3GAL5,
TNRC18, PRR5, APEX1, COPS9, DOK7, VAMP3, COX7C, EIF2AK4, MMP14, ARSI, FRMD5, STK32C, RCCD1, MED25, ZDHHC24, C21orf58, ACOT7, CENPT, DUSP9, TCF15, WASHC5, CTSB, KHDC1, PPP1R14B, SEC61A1,
DNASE2, INF2, LCK, MROH1, GLT8D1, MICAL2, MAZ, NAA10, RPL36AL, CBX3, EHD2, PDK2, PLAC9, HSP90AA1, DUT, TALDO1, PACS2, SPSB1, YWHAQ, CALCOCO2, WWC3, MRC2, MANBA, PIGC, CHST6,
RHOG, SPACA9, TBC1D9B, TMEM255B, HMGB3, NUCKS1, NCAPD2, ZNF593, NCK2, INPP5J, CALU, DSCC1, TTC3, HSPB2, MDFI, STAC, PCBP1, RAB40C, MRPL37, PSORS1C1, EEPD1, ZNF404, PRAG1, ABHD14A, EXOSC7,
FOXF2, METTL3, ETV2, TEAD2, BID, PRR5L, TEDC1, AMOTL1, LRRC45, RAB11FIP4, SET, HECW1, ELAC2, INTS1, NDST1, ADI1, TMCC1, SPARC, FAM241B, CCNY, CMTM8, CDK2AP1, JMJD7-PLA2G4B, SYNJ2BP, CMC2,
RPL37, CPSF4, AKT1, TMEM271, BIRC5, CACYBP, MIEN1, IL10RB, ANKRD11, CXXC5, PFKM, ADGRB2, CASP3, POLD1, GMPPA, TOR3A, YPEL1, ACYP1, CAMK2N1, SLC20A2, GID8, ZNF704, HRAS, OSBPL10, SLC38A2,
RACK1, MOSPD3, HINT3, KDELR2, ENDOD1, XRCC3, VTI1B, ALDH7A1, WNT11, FDXR, BLVRA, SH3BP5, STRADA, DDX19A, TMEM203, FBXL15, CAPN15, PXDN, PRKDC, NKX2-5, ADGRD1, RNPEPL1, NAP1L4, TMEM14A, ADCK2,
ESPL1, AGPAT2, DHRS1, FUOM, RABEPK, CCDC34, MAF, HENMT1, SLC9A3, ST3GAL4, PHF19, LRRC3, CCDC71, CSDC2, GPR161, LDLRAD4, MYDGF, EXOSC5, HOXB3, POLR2D, SORBS3, XPOT, PKIB, COA4, NCAM1,
MACROD1, HMGB2, CCND3, STRA6, WDR5, QSOX1, ATG10, ABHD10, CLCC1, CPSF1, EPHB4, CINP, AP3M2, SLC39A3, SYTL1, ADRA1B, RFC4, BUB1B, SMARCA4, MYL6B, TBC1D14, TLE1, COPS7B, REX1BD, C18orf32,
SIGIRR, NRBP2, RASSF4, RMND5B, JRK, LRIG3, KCNMB4, AMPH, QSER1, DNAJC19, LMBR1, ZMYM3, CYB5B, AOPEP, PPT2, CD276, FBXW2, HOXC6, EXO5, SLC39A13, ISCA1, SCX, PPIB, ANP32E, KIF18B,
DNAJC25-GNG10, TRIB2, CD99, DKK3, MALSU1, GPC6, DYNLT1, PTGES3, C12orf76, BORCS5, SLC67A1, NQO1, CCDC85B, PARP12, CCDC142, CDC25B, HSF1, PMVK, AARD, IFI27L2, COA5, FSD1, DHPS, GEMIN6, ELOVL6,
TMEM158, HSDL1, GPRIN1, COG8, SPSB3, UBE2G2, ACAA2, SHROOM3, CBFB, METTL1, DMKN, LRRC75B, MRPL40, PLCE1, LOXL4, FAM234A, GRAMD1A, COX4I1, RPUSD3, ALOX5, HAUS8, RNF213, RAD54L, VMA21, LAMTOR4,
SHFL, EIF2AK2, STARD3NL, DALRD3, FAM156B, ANAPC5, P3H1, ISCU, STK39, COL18A1, RPL9, ZNF174, MED16, FGF21, CDK6, FAM47E-STBD1, SMPDL3B, NFS1, ARPC5L, NOL4L, ELOB, PITPNM1, INHBE, HIRIP3, BDH1,
ACO1, ANTXR1, RSPO4, KDELR1, KCNMA1, FBLIM1, WNT3A, PRAME, NTAN1, KAT8, ASPH, ANKS6, CHST3, RAPGEF1, CAMKK2, UBE2I, CCDC107, FOXM1, TUBGCP3, BATF3, ARHGEF19, OPLAH, EDF1, UBA52, PLCD1,
ACACA, SH3PXD2B, METAP1, ERGIC3, PCOLCE, RHNO1, BCL11A, SF3B5, SERTAD4, IQSEC1, CYFIP2, UBXN11, KIF20B, PPM1G, COPS6, SAMD11, CLDND2, SKA1, CDC20, PHLDA1, TMEM176B, LAMTOR1, MRPL54, SPTB, CTBP1,
NADK, CHAF1A, DSTN, PPCDC, HDAC1, GALNT2, SPATA20, BTBD3, GLRX5, CDK2AP2, IFT20, ANKRD13B, SUOX, MBOAT2, ARL10, ZNF789, TXNRD3, CETN2, ZNF581, LIMK1, EIF2B1, BCAP31, LRP3, INTS11, COL13A1,
PPP2R5D, COXFA4, THOP1, ANKRD52, SHISA5, MRM2, NPEPL1, FBXO2, INPP4A, UBE2K, WRAP73, MAMSTR, GNG11, RAB15, ERBB2, SPIDR, C15orf40, RAB5C, SLC12A8, TECPR1, SMIM8, MAST4, GEMIN7, PDGFA, CXXC1,
CLPTM1, CALM1, IRF2BPL, LDOC1, PLPP4, TIMM8A, ALDH16A1, FGD1, MSLN, RBBP7, SCAP, NEIL3, PLA2G12A, HSD11B1L, RPL26, MLEC, S100PBP, SRR, MBD5, TOR2A, RHOBTB1, CCDC51, SMAD7, PHC1, JARID2,
DCTD, SLC40A1, ZNF740, PHLDB2, SEPTIN5, FBXO44, SLC61A1, ZNF362, PLAC8, SMIM1, DNAJA1, FDPS, EDEM2, CAPN5, TRIOBP, MAGI1, YKT6, TMEM120A, POLD4, RIPOR1, NDUFV3, HDDC3, CCBE1, TMEM187, SALL2,
SPEG, LMO1, SLC16A2, CKB, ALKBH5, RIOX1, SPACA6, NAE1, ACCS, RGS10, SUGP2, ZBED3, EPHB2, LOX, MFAP3L, ALKBH2, CENPVL3, WBP1L, RETREG2, CCDC127, AGO2, NDUFS3, RAB31, RSU1, CSTF3,
SFXN2, SLC29A4, SLC12A9, RNF138, AIFM2, ABCC5, TRERF1, TMEM121, SFXN5, DOCK2, SMPD1, ARHGEF1, ZNF487, MYRF, ELMO3, SH3PXD2A, ZNF248, MLPH, MCUB, NR2C2AP, POLR1E, SPSB4, DCXR, NUDT3, DBN1,
ZBED1, LAMC3, ERO1A, UBL5, FGFR2, FAM20B, NDUFV1, CEBPZOS, NAGA, RIOX2, DYNC1H1, TPD52, CUL1, ERV3-1, ABHD8, ADCY8, MEAK7, LZTS1, PUSL1, NACC2, RNF220, MAVS, DHODH, TGFBR3L, MYL9,
GIPC1, UNG, TMEM63A, TMEM120B, GPAT4, HS1BP3, SS18, ENOSF1, PHETA2, MYL6, NYNRIN, SLC2A10, PCDHB5, KCNIP3, DDX51, CTSZ, FKBP2, TSHZ3, WDR76, PTGFRN, DARS2, FLOT2, MAPK1IP1L, TBC1D13, PRDX2,
SLC12A5, PLSCR3, ALKBH4, NDUFAB1, LRRC14, HSPA5, MRPS33, TROAP, FOXN3, TBC1D4, ANKRD16, CCNA2, SMPD4, PTMS, PCYOX1L, KCNK1, TMEM8B, MRPS27, AGAP1, OGDH, DPP3, UGP2, RNF26, ZFYVE21, COL9A2,
ZNF83, RNF4, SCARB2, CDK5, FOXD1, ZNF395, ALAD, SNX3, DNMT1, KANK1, INCENP, LPAR5, ATP5ME, ARHGEF26, FAM131C, FAM217B, S100A6, TCEANC2, RAC2, PSMB4, C3orf18, LRFN4, ELFN2, LTBR, DPY30,
D2HGDH, SCLT1, C11orf71, BCAT2, ARHGAP31, FAM110D, KNSTRN, GPX3, ZHX3, SPECC1L, RHBDL3, BLM, NLE1, NANOS1, FBXO9, NUDT18, LRRC8A, GGCT, ADD3, TBC1D2B, FKBP1B, NCAPD3, MAP3K6, MRTFB, SRPRB,
CCNG1, MINDY4, CSE1L, KHDC1L, SOX18, NFIA, NDUFB1, EARS2, GNAL, TMEM140, MAGED4, SLC15A3, STK11, FBXO17, SARS2, DFFA, KIF26A, TLNRD1, MFAP5, NADSYN1, SHARPIN, TPD52L1, NDUFB6, NHSL2, VAMP5,
CHAF1B, EMILIN2, MEAF6, SNX18, KRT14, RAMP2, SLC35C1, CASP6, RNF41, NT5M, MAGEA11, SLC29A3, PRADC1, AP1M1, CCDC12, SVIP, SEPTIN3, FAM219B, TRIM69, ZNF524, LNP1, LRFN3, PNMA6A, S1PR3, HNMT,
AK4, EIF4G3, YWHAE, USP13, SNRPF, TSLIG3C, BLCAP, RAB27A, C4orf46, SNURF, PRKCSH, MDK, AQP11, MAN1C1, TMEM44, PECR, SEMA3B, ZNF251, EPS8L2, SH3GL1, CDYL2, TGFBR2, GOT2, ATP5IF1, TIGD5,
MRFAP1, NADK2, DTD2, PPP2R2C, MACF1, RTN1, NIT2, GLIPR2, CMPK1, PITX1, GLYCTK, NOB1, LCTL, ERCC6L, HMGA2, PREB, TCFL5, VPS35, MMP23B, SHROOM1, EXOSC6, BRAT1, NUDT16, SEM1, ARHGAP29,
MCAM, TMCO4, MORF4L1, LOXL2, TBC1D2, BRD3, RTN3, NBDY, LRRC57, GLO1, DOK1, PPIL2, CENPO, EID2B, ASF1B, SLC39A10, SDK1, ZBTB47, IPO7, FAT1, SLC38A12, DPH5, BCS1L, NUCB2, LRFN1,
FNDC10, PDK3, BNC2, ZMIZ1, SMIM20, PRICKLE1, RIN3, PRIMPOL, LRRN2, JADE1, PLEKHA2, RAVER2, F8A1, SV2A, CREB3L1, NDUFS7, CHCHD4, C11orf24, BTN3A3, HOMER2, GNPDA1, KCNH8

Link: https://pubchem.ncbi.nlm.nih.gov/compound/132087316
